Set: CPC009 MCF7 6H-BRD-K14939371-10.0
Species: Homo sapiens
Database: Enrichr library LINCS L1000 Chem Pert
Set type: genes differentially expressed after treatment with a drug or compound
Resource: https://clue.io/

Up-regulated or higher (38):
JUN ATRX DNTTIP2 FBXO9 FBXO7 CFH CPNE6 SH3BP5 ABCC8 KCNK1 ARID1A HNRNPA3 CCL18 HLA-DRA EIF4B CEP164 CPS1 NUDT21 ATP6V0E1 DDB2 ATN1 CD4 CUL5 CDC45 ANK2
AMDHD2 KCNK5 ITIH4 FRS2 SLC26A1 EDEM2 ITFG1 FER ENPP1 CDC14B ADSL AAK1 TMEM230

Down-regulated or lower (33):
- ACTL7A (actin like 7A)
- AP1M2 (adaptor related protein complex 1 subunit mu 2)
- APBA1 (amyloid beta precursor protein binding family A member 1)
- APC2 (APC regulator of Wnt signaling pathway 2)
- APOOL (apolipoprotein O like)
- ARID4B (AT-rich interaction domain 4B)
- BEX4 (brain expressed X-linked 4)
- CALY (calcyon neuron specific vesicular protein)
- CD68 (CD68 molecule)
- CD7 (CD7 molecule)
- CDK10 (cyclin dependent kinase 10)
- CEP131 (centrosomal protein 131)
- CEP57 (centrosomal protein 57)
- CMAS (cytidine monophosphate N-acetylneuraminic acid synthetase)
- DCSTAMP (dendrocyte expressed seven transmembrane protein)
- DLGAP4 (DLG associated protein 4)
- DSG2 (desmoglein 2)
- DYRK2 (dual specificity tyrosine phosphorylation regulated kinase 2)
- ECEL1 (endothelin converting enzyme like 1)
- FMO5 (flavin containing dimethylaniline monoxygenase 5)
- GPD2 (glycerol-3-phosphate dehydrogenase 2)
- IDH2 (isocitrate dehydrogenase (NADP(+)) 2)
- IGHM (immunoglobulin heavy constant mu)
- IPO13 (importin 13)
- ITGA2B (integrin subunit alpha 2b)
- KDM3A (lysine demethylase 3A)
- KLHL21 (kelch like family member 21)
- KRT4 (keratin 4)
- NAXD (NAD(P)HX dehydratase)
- NR3C1 (nuclear receptor subfamily 3 group C member 1)
- RC3H2 (ring finger and CCCH-type domains 2)
- SGF29 (SAGA complex associated factor 29)
- ZNF768 (zinc finger protein 768)
